Organism: Homo sapiens
Source: Harmonizome dataset CMAP Signatures of Differentially Expressed Genes for Small Molecules
Set type: small molecule perturbation
Association: gene-small molecule associations by differential expression of gene following small molecule perturbation
Measurement: gene expression by microarray

Increased expression (99):
ST3GAL2 L3MBTL1 DOC2A LGALS4 ABCA7 TM4SF1 S100A8 RFXAP TBX19 BMP2K PPFIA3 NRGN H1-3 PTHLH CAPN5 AKAP5 SLC25A23 QKI PLLP CACNA1D KIAA0319L SLC67A1-AS PMS2P2 ST3GAL5 PRDX2
MZT2B TK2 HOMER3 RAB6B NCR2 GUSBP3 ZC3H7B ZNF821 CIC TRIM36 MMP3 FADS2 LMNB1 HSDL2 EPHB2 MRPL41 CLMN PIP5K1A PARD3 AFF3 PPP3R1 HIRA BAX AP1S1 YIPF2
H3C2 NDRG2 BTN2A2 GPER1 ADGRL1 CLCF1 PYY LTBP4 RPL13P5 MIOS CES3 PDLIM7 NHERF2 CUZD1 QPCTL PRRC2A NDUFA5 FH ABCG4 MAP2K5 TTLL4 WDTC1 SIM2 CFLAR SLC16A3
ARHGAP35 VAMP2 TRIO SLC48A1 CCDC69 TFAP2A MYL4 DDR1-DT KIT LAMP1 ZNF787 ARVCF FBXL7 PTGDS EML2 PDE4C ENTPD1 PDLIM5 CDK18 ZFYVE9 ZNF37BP APOE CERS4 IRF2BP1

Decreased expression (97):
- VEZT (vezatin, adherens junctions transmembrane protein)
- PLCG2 (phospholipase C gamma 2)
- ZBTB38 (zinc finger and BTB domain containing 38)
- ZNF862 (zinc finger protein 862)
- VLDLR (very low density lipoprotein receptor)
- ACAD10 (acyl-CoA dehydrogenase family member 10)
- TRAIP (TRAF interacting protein)
- GPR27 (G protein-coupled receptor 27)
- LRIG2 (leucine rich repeats and immunoglobulin like domains 2)
- STARD5 (StAR related lipid transfer domain containing 5)
- RNF43 (ring finger protein 43)
- ITPKB (inositol-trisphosphate 3-kinase B)
- PCDHA6 (protocadherin alpha 6)
- ZBTB39 (zinc finger and BTB domain containing 39)
- ZNF747 (zinc finger protein 747)
- SCN1B (sodium voltage-gated channel beta subunit 1)
- TNFSF9 (TNF superfamily member 9)
- POLR1F (RNA polymerase I subunit F)
- FOXI1 (forkhead box I1)
- NPFFR1 (neuropeptide FF receptor 1)
- GNA14 (G protein subunit alpha 14)
- PLD3 (phospholipase D family member 3)
- MAPKBP1 (mitogen-activated protein kinase binding protein 1)
- TBL1XR1 (TBL1X/Y related 1)
- CCDC9 (coiled-coil domain containing 9)
- CYTH1 (cytohesin 1)
- HGSNAT (heparan-alpha-glucosaminide N-acetyltransferase)
- SLC2A8 (solute carrier family 2 member 8)
- ARL15 (ARF like GTPase 15)
- TBC1D17 (TBC1 domain family member 17)
- QSER1 (glutamine and serine rich 1)
- CRY2 (cryptochrome circadian regulator 2)
- PITX2 (paired like homeodomain 2)
- ARMCX2 (armadillo repeat containing X-linked 2)
- CHAC1 (ChaC glutathione specific gamma-glutamylcyclotransferase 1)
- RPGRIP1L (RPGRIP1 like)
- ZNF639 (zinc finger protein 639)
- CDKN2D (cyclin dependent kinase inhibitor 2D)
- EPHA2 (EPH receptor A2)
- LARP6 (La ribonucleoprotein 6, translational regulator)
- FOXN2 (forkhead box N2)
- FGL1 (fibrinogen like 1)
- DENND2B (DENN domain containing 2B)
- CCT6B (chaperonin containing TCP1 subunit 6B)
- GPATCH2L (G-patch domain containing 2 like)
- SPINK4 (serine peptidase inhibitor Kazal type 4)
- ZBTB22 (zinc finger and BTB domain containing 22)
- ZBTB48 (zinc finger and BTB domain containing 48)
- IL17RA (interleukin 17 receptor A)
- OSMR (oncostatin M receptor)
- LHX1 (LIM homeobox 1)
- SYMPK (symplekin scaffold protein)
- PLEKHO2 (pleckstrin homology domain containing O2)
- SLC47A1 (solute carrier family 47 member 1)
- NT5DC3 (5'-nucleotidase domain containing 3)
- ANKFY1 (ankyrin repeat and FYVE domain containing 1)
- GFI1 (growth factor independent 1 transcriptional repressor)
- FOXD1 (forkhead box D1)
- FAM76A (family with sequence similarity 76 member A)
- FGD1 (FYVE, RhoGEF and PH domain containing 1)
- TBC1D19 (TBC1 domain family member 19)
- N4BP3 (NEDD4 binding protein 3)
- ENTPD7 (ectonucleoside triphosphate diphosphohydrolase 7)
- CTNNBIP1 (catenin beta interacting protein 1)
- ADCY6 (adenylate cyclase 6)
- XRCC3 (X-ray repair cross complementing 3)
- GABRB2 (gamma-aminobutyric acid type A receptor subunit beta2)
- SERPINA5 (serpin family A member 5)
- PLEKHM2 (pleckstrin homology and RUN domain containing M2)
- NOCT (nocturnin)
- CCNL2 (cyclin L2)
- DDIT3 (DNA damage inducible transcript 3)
- DNAL4 (dynein axonemal light chain 4)
- ZNF574 (zinc finger protein 574)
- SLIT2 (slit guidance ligand 2)
- TICAM1 (TIR domain containing adaptor molecule 1)
- PARD6A (par-6 family cell polarity regulator alpha)
- STX1A (syntaxin 1A)
- FMO4 (flavin containing dimethylaniline monoxygenase 4)
- C6orf47 (chromosome 6 open reading frame 47)
- NBEAL2 (neurobeachin like 2)
- IRF6 (interferon regulatory factor 6)
- PLEKHA6 (pleckstrin homology domain containing A6)
- OTUD3 (OTU deubiquitinase 3)
- WDR7 (WD repeat domain 7)
- TCP10L3 (t-complex 10 like 3 (pseudogene))
- CUL9 (cullin 9)
- ONECUT2 (one cut homeobox 2)
- NTF3 (neurotrophin 3)
- LOC257152
- MAP3K2 (mitogen-activated protein kinase kinase kinase 2)
- RPL10L (ribosomal protein L10 like)
- MAP3K1 (mitogen-activated protein kinase kinase kinase 1)
- MPP3 (MAGUK p55 scaffold protein 3)
- CEACAM4 (CEA cell adhesion molecule 4)
- B3GALT4 (beta-1,3-galactosyltransferase 4)
- SOX12 (SRY-box transcription factor 12)

Set: epivincamine-2775
